CPC005 HA1E 6H-cmpd-1-10.0
Homo sapiens, Enrichr library LINCS L1000 Chem Pert

Set type: genes differentially expressed after treatment with a drug or compound
Resource: https://clue.io/

Up-regulated or higher (71):
- DTNA (dystrobrevin alpha)
- PROM1 (prominin 1)
- PLEKHH3 (pleckstrin homology, MyTH4 and FERM domain containing H3)
- APOE (apolipoprotein E)
- XYLB (xylulokinase)
- CEP104 (centrosomal protein 104)
- HTR3A (5-hydroxytryptamine receptor 3A)
- WASHC3 (WASH complex subunit 3)
- OSM (oncostatin M)
- IGHM (immunoglobulin heavy constant mu)
- ARMC1 (armadillo repeat containing 1)
- SPDL1 (spindle apparatus coiled-coil protein 1)
- HERPUD1 (homocysteine inducible ER protein with ubiquitin like domain 1)
- MELK (maternal embryonic leucine zipper kinase)
- ATRAID (all-trans retinoic acid induced differentiation factor)
- ARIH2 (ariadne RBR E3 ubiquitin protein ligase 2)
- TJAP1 (tight junction associated protein 1)
- ATP5F1D (ATP synthase F1 subunit delta)
- OAT (ornithine aminotransferase)
- HNRNPH2 (heterogeneous nuclear ribonucleoprotein H2)
- FZR1 (fizzy and cell division cycle 20 related 1)
- ASMTL (acetylserotonin O-methyltransferase like)
- CRY2 (cryptochrome circadian regulator 2)
- AOX1 (aldehyde oxidase 1)
- TMEM132A (transmembrane protein 132A)
- DKK3 (dickkopf Wnt signaling pathway inhibitor 3)
- ASRGL1 (asparaginase and isoaspartyl peptidase 1)
- CRTC3 (CREB regulated transcription coactivator 3)
- RGS2 (regulator of G protein signaling 2)
- C5 (complement C5)
- LRRC15 (leucine rich repeat containing 15)
- RUFY3 (RUN and FYVE domain containing 3)
- ARHGAP19 (Rho GTPase activating protein 19)
- GRN (granulin precursor)
- GBE1 (1,4-alpha-glucan branching enzyme 1)
- ITSN1 (intersectin 1)
- ME2 (malic enzyme 2)
- HSPG2 (heparan sulfate proteoglycan 2)
- B9D1 (B9 domain containing 1)
- GPX3 (glutathione peroxidase 3)
- KIF2C (kinesin family member 2C)
- ALG12 (ALG12 alpha-1,6-mannosyltransferase)
- COIL (coilin)
- SEC23A (SEC23 homolog A, COPII component)
- ACTL8 (actin like 8)
- HSD17B11 (hydroxysteroid 17-beta dehydrogenase 11)
- CHCHD7 (coiled-coil-helix-coiled-coil-helix domain containing 7)
- NUDT21 (nudix hydrolase 21)
- AKR1C3 (aldo-keto reductase family 1 member C3)
- ARG2 (arginase 2)
- NFATC3 (nuclear factor of activated T cells 3)
- ADH5 (alcohol dehydrogenase 5 (class III), chi polypeptide)
- ATXN2L (ataxin 2 like)
- GOSR1 (golgi SNAP receptor complex member 1)
- CCL18 (C-C motif chemokine ligand 18)
- NOP16 (NOP16 nucleolar protein)
- CLN8 (CLN8 transmembrane ER and ERGIC protein)
- MYLK (myosin light chain kinase)
- HAVCR1 (hepatitis A virus cellular receptor 1)
- CTBP2 (C-terminal binding protein 2)
- KAZALD1 (Kazal type serine peptidase inhibitor domain 1)
- BMP8A (bone morphogenetic protein 8a)
- DECR2 (2,4-dienoyl-CoA reductase 2)
- TSKU (tsukushi, small leucine rich proteoglycan)
- MAP2K2 (mitogen-activated protein kinase kinase 2)
- CCHCR1 (coiled-coil alpha-helical rod protein 1)
- HSPH1 (heat shock protein family H (Hsp110) member 1)
- GNL3L (G protein nucleolar 3 like)
- CACNA1H (calcium voltage-gated channel subunit alpha1 H)
- TBC1D1 (TBC1 domain family member 1)
- ITPR1 (inositol 1,4,5-trisphosphate receptor type 1)

Down-regulated or lower (48):
- ZNF821 (zinc finger protein 821)
- ARF4 (ARF GTPase 4)
- ASF1B (anti-silencing function 1B histone chaperone)
- PSMB10 (proteasome 20S subunit beta 10)
- PTPRF (protein tyrosine phosphatase receptor type F)
- DDX3X (DEAD-box helicase 3 X-linked)
- AGR2 (anterior gradient 2, protein disulphide isomerase family member)
- MAPKAPK2 (MAPK activated protein kinase 2)
- FAM120A (family with sequence similarity 120 member A)
- FLAD1 (flavin adenine dinucleotide synthetase 1)
- CACNA1I (calcium voltage-gated channel subunit alpha1 I)
- TP53BP1 (tumor protein p53 binding protein 1)
- ANXA11 (annexin A11)
- TIPARP (TCDD inducible poly(ADP-ribose) polymerase)
- CCNC (cyclin C)
- EIF1AX (eukaryotic translation initiation factor 1A X-linked)
- COG4 (component of oligomeric golgi complex 4)
- RALGDS (ral guanine nucleotide dissociation stimulator)
- CDKN2D (cyclin dependent kinase inhibitor 2D)
- CCL22 (C-C motif chemokine ligand 22)
- GTF2E2 (general transcription factor IIE subunit 2)
- CA6 (carbonic anhydrase 6)
- PTGDS (prostaglandin D2 synthase)
- CPNE6 (copine 6)
- ABCB6 (ATP binding cassette subfamily B member 6 (LAN blood group))
- ZNF83 (zinc finger protein 83)
- GLP2R (glucagon like peptide 2 receptor)
- CDK16 (cyclin dependent kinase 16)
- ACOX1 (acyl-CoA oxidase 1)
- GYG2 (glycogenin 2)
- PTPRJ (protein tyrosine phosphatase receptor type J)
- KDM3A (lysine demethylase 3A)
- HES1 (hes family bHLH transcription factor 1)
- NPR2 (natriuretic peptide receptor 2)
- BDH2 (3-hydroxybutyrate dehydrogenase 2)
- ARTN (artemin)
- ASB6 (ankyrin repeat and SOCS box containing 6)
- CREB1 (cAMP responsive element binding protein 1)
- BABAM2 (BRISC and BRCA1 A complex member 2)
- NOLC1 (nucleolar and coiled-body phosphoprotein 1)
- RECK (reversion inducing cysteine rich protein with kazal motifs)
- OGDH (oxoglutarate dehydrogenase)
- CHML (CHM like Rab escort protein)
- GH1 (growth hormone 1)
- DNAJC9 (DnaJ heat shock protein family (Hsp40) member C9)
- DPM3 (dolichyl-phosphate mannosyltransferase subunit 3, regulatory)
- SPAG7 (sperm associated antigen 7)
- EID1 (EP300 interacting inhibitor of differentiation 1)
